Set: Dmd Deficiency mouse GSE1471 sample 641
Species: Mus musculus
Database: Enrichr library Gene Perturbations from GEO
Study: GSE1471
Set type: genes differentially expressed after knockdown, knockout, mutation or overexpression of the named gene
Resource: http://www.ncbi.nlm.nih.gov/geo/

Up-regulated or higher (198):
Vdac2, Pdk4, Cox19, Fau, Rps6-ps4, Col3a1, Bnip3, Prxl2b, Tpt1, Prg4, D8Ertd738e, Gm8225, Gm10269, Ndufa3, Mybpc3, Myoz2, Tpm1, Rpl7a, Laptm4a, Slc25a3, Rps4x, Tuba1b, S100a6, Uqcr11, Ndrg4,
LOC100044627, Gm16374, Ndufb8, Uba52, Acta2, Prdx5, Rps3, Gm10335, Rpl38, Nop10, Pdcd5, Plaat3, Hba-a2, Lsm3, Gpx4, Rpl31-ps12, Atp5mf, Gm12481, Rpl26, Gng11, Rpl34, Rplp1, Bsg, Mrpl12, Mb,
Ndufa11, Rps27rt, Snrnp27, Dcaf12, Cish, Atp5f1e, Ccn2, Acot13, Rps23, Rpl4, Cox8b, H2bc13, Selenow, Ptgds, Rpl35, Slc25a5, Fabp3, Lyz2, Rps27l, Emp1, Yars1, Rps27a, Rpl35a, Polr2l, Tmem176b,
C3, Dpt, Fhl1, Micos13, Rpl11, Tnnc1, Micos10, Rpl36, Cox6a2, Postn, Gm10221, Inmt, Rps16-ps2, Mif, Lum, Gm5805, Dnajc15, Lgals1, Picalm, Irs1, Rpl3, Twf2, Nppa, Rcan1, Myl6,
Sdhb, Rps15, Tomm5, Dstn, Hsd17b10, Cavin4, Rpl7, Nedd8, Atp5mk, Nppb, Rpl23a, Rps18-ps6, Cox6c, Atp5mc3, Myl2, Hspb1, Rpl36a, Cryab, Rpsa, Casq2, Lyz1, Rps24, Hspa5, Cox5b, Atp5po,
Gapdh, Eef1a1, Bccip, Rpl13a, Anxa1, Rpl39, Phb1, Mgp, Bdh1, Jpt1, Rps28, Ndufa1, Rps3a1, Actb, Cox4i1, Atp5mc1, Ndufb3, Hsp90aa1, Mfap5, Selenop, Ctsd, Atp5if1, Rps21, Rps17, Tmem205,
Ero1a, Myl3, Rps14, Hbb-b1, Ppp1r3c, Fhl2, Slc38a2, Fam162a, Rpl27, Cycs, Rps8, Rpl41, Rpl6, Rpl19, Rps26, Hspa8, Cox7c, Prkar1a, Cox8a, Gask1b, Fdx1, Cbfb, Tnfrsf12a, Rack1, Ubb-ps,
Ctsl, Ubc, Smpx, S100a1, Apoe, Ankrd1, Chchd2, Serpinf1, Rps12, Cst3, Timm10, Rpl27a, Atp5f1c, Rpl23, Bgn, Myl1, Serping1, Rpl10, Timp1, Ppia, Yipf1, Cox6b1, Ccl21a

Down-regulated or lower (402):
Hibadh Actg1 Tfg Abca8a Ltbp4 Tspan3 Klf2 Slc16a1 Actn2 Nr1d2 Ivd Dmpk Dsp Acadvl Ndufs3 H2-Q7 Wasf2 Acss1 Mlf1 Eif3f Selenot Entpd5 Ndufs7 Pgm2 Ckm
Dnajb4 Psmc5 Idh2 Ctdnep1 Hnrnpd Smpd1 Lmo7 Ces1d Ppm1g Tmem70 Aldh6a1 Acsl1 H2-Aa Polr2i Sptbn1 Iigp1 Cebpb Nr1d1 Oxct1 Ubald2 Ank Pdk2 Smim19 Hnrnpk Psap
Gm4076 H2-K1 Cav1 Sar1a Ckmt2 Rpl15 Macf1 Pde4dip Tmbim6 Hspb7 Itgb1bp2 Csde1 Col4a1 Gm9790 Map1lc3a Itm2b Got1 Sucla2 Dag1 BC004004 Dync1h1 Dld Akr1b1 Bri3 6720475J19Rik
Ssr3 Psmd1 Zfand5 Neat1 Cat Bag3 Ndufb10 Sun2 Mcl1 Jup Cygb LOC100503055 Tns1 Clip4 Hspb8 Myo18a Cox7a1 Fam174b Ndufb9 Acacb Prkce Rhoq Arl3 Oxsr1 Cpt1b
Sar1b Svil Gm3150 Inpp5a Samd4 Rere Ldb3 Pink1 Hp1bp3 Fth1 Pcbp1 Ttn Wfs1 Nme2 Slc12a7 Map7d1 B230219D22Rik Dctn2 Ptgr3 Cmya5 Ogdh Cpt2 Ccni Adss1 Acta1
Actr2 Agpat3 Pnrc1 Atp5me Rnaset2a Decr1 Ppp1r14c Ndufc1 BC005537 Adhfe1 Hycc1 Acadm H2-L Osbp Psmb7 Pabpc4 Rnf11 Limch1 Atp1a2 Eci1 Clint1 Ndufs1 RAB1 Sumo2 Ndufa10
Paip2 Klf9 Tecr Mid1ip1 Lpin1 Tef Adipor1 H2-Eb1 Uqcrc1 Hadh B2m Flot2 Txlnb Il15 Tacc2 Cpeb3 Srgn Marchf6 Csnk2b Acot7 Emc2 Ly6c1 Myadm Nnt Clasp1
Mgat1 Herpud1 Stard10 Ndufc2 Pgk1 Col4a2 Art3 Slc4a3 Ly6a Perp Gpam Slc25a20 Pfkm Ube2e3 Amfr Cct6a Mdh2 Mrfap1 Mef2a Retreg1 Slc25a42 Ybx1 Tsc22d4 Aqp1 Rpl3l
Sorbs1 Tcap Psme1 Hrc Myzap H2-T23 Atp5f1a Mbnl1 Gstk1 Tob2 Ablim1 Dpf2 Atp5pb Vcp Ndufs2 Hopx Vegfb Eef1a2 Eif5a Nampt Pygb Npepl1 Rac1 Sf3b3 Myh6
Pim3 Gm13363 Ttll1 Oaz1 Eef2 Pgam2 Mpc2 Eif1b Lmod2 Smtn Pptc7 Ndrg2 Actc1 Grb14 Arhgdia Aldoa Sln Me1 LOC100505088 Cnbp Larp4b Rab11b Mtfr1l Trp53inp2 Mylip
Adamtsl4 Ramp2 Polr2m Hipk3 Rgcc Gpcpd1 Serinc3 Vldlr Nfkbia Gtf2b Flot1 Ndufa9 Clptm1 Naxe Ndufv1 2310061I04Rik Dbp Ubr5 Art1 Trappc3 Usp2 Rcsd1 Saraf Ndufab1 Tomm6
Phyh H3f5 Tle5 Txnip Rmnd5a Apbb1 Fblim1 Fyco1 Amd1 Atp5pd Myl7 Alpk3 LOC100503721 Mknk2 Cacna1c Mrpl39 Cct5 Tsc22d1 Dnajb9 GM19558 Coro6 Etfa Hhatl Gm6402 Ptp4a3
Rheb Morf4l1-ps1 Lclat1 Cluh AY036118 Gpc1 Acadl Ctbp1 Creg1 Sptan1 C1qbp U2af2 Myot Cs Plac9 Rplp0 Ndufa13 Slc47a1 Ptov1 Pygm Dgat2 Mgst3 Gm12191 Cox20 Ywhag
Calm1 Egln1 Ets2 Fh1 Stard7 Tmem259 Mtfp1 Psme4 Hadhb Idh3g Acyp2 Mgll Hk2 Tjp1 Got2 Nfs1 Sparc Myl4 Wnk1 Dynlt1a Myom2 Trip10 Prkaca Ryr2 Igtp
Tspan13 Slc2a4 Sh3glb1 Fabp4 Erdr1x Tspan7 Pmpcb Atp5f1d Abcd3 Csrp3 Timm44 Timp3 Ak1 Mrps18a Mmadhc Fxyd1 Gsto1 Nudt3 Naca Cdh2 Gatd3a Kdelr1 Acads Rhob Cited2
Acaa2 Atp5f1b Aldob Ivns1abp Atf1 Macrod1 Mfn2 Qki Gnai2 Eif4e3 Dmd Hadha Chpt1 Etfdh Mrpl28 Nudt4 Ywhae Alad Ccng1 Tnnt2 Ech1 Hsdl2 Fgf1 Sdha Ldha
Cyc1 Cd74
